# CPC015 MCF7 6H-pre-084 hydrochloride-10.0

Organism: Homo sapiens
Source: Enrichr library LINCS L1000 Chem Pert
Set type: genes differentially expressed after treatment with a drug or compound
Resource: https://clue.io/

Up-regulated or higher (12):
- APOC4 (apolipoprotein C4)
- CDK6 (cyclin dependent kinase 6)
- BRCA2 (BRCA2 DNA repair associated)
- AGL (amylo-alpha-1,6-glucosidase and 4-alpha-glucanotransferase)
- DHRS12 (dehydrogenase/reductase 12)
- GYPA (glycophorin A (MNS blood group))
- HESX1 (HESX homeobox 1)
- ACSBG1 (acyl-CoA synthetase bubblegum family member 1)
- PEG3 (paternally expressed 3)
- PRL (prolactin)
- ASGR2 (asialoglycoprotein receptor 2)
- AHCYL2 (adenosylhomocysteinase like 2)

Down-regulated or lower (13):
- KLHL22 (kelch like family member 22)
- CDK10 (cyclin dependent kinase 10)
- PIGF (phosphatidylinositol glycan anchor biosynthesis class F)
- ECEL1 (endothelin converting enzyme like 1)
- PLEKHH3 (pleckstrin homology, MyTH4 and FERM domain containing H3)
- NOS2 (nitric oxide synthase 2)
- PDE4DIP (phosphodiesterase 4D interacting protein)
- ALDOA (aldolase, fructose-bisphosphate A)
- PSORS1C2 (psoriasis susceptibility 1 candidate 2)
- LAMP2 (lysosome associated membrane protein 2)
- HUNK (hormonally up-regulated Neu-associated kinase)
- CHRNA5 (cholinergic receptor nicotinic alpha 5 subunit)
- CLEC1B (C-type lectin domain family 1 member B)
